SPTLC2
Homo sapiens, Harmonizome dataset CM4AI KOLF21J CRISPRi Gene Perturbation Atlas

serine palmitoyltransferase, long chain base subunit 2. This gene encodes a long chain base subunit of serine palmitoyltransferase. Serine palmitoyltransferase, which consists of two different subunits, is the key enzyme in sphingolipid biosynthesis. It catalyzes the pyridoxal-5-prime-phosphate-dependent condensation of L-serine and palmitoyl-CoA to 3-oxosphinganine. Mutations in this gene were identified in patients with hereditary sensory neuropathy type I. [provided by RefSeq, Mar 2011] (NCBI Entrez Gene Database, 9517)

Set type: gene perturbation
Association: gene-gene perturbation associations by differential expression of gene A following perturbation of gene B
Measurement: gene expression by RNA-seq

Increased expression (218):
MS4A6E, SPINK2, ADRB2, ZNF816, PPP1R11, OR10A4, TMEM191C, TMEM100, LRRC56, CSMD3, C6orf58, OR52A5, BTN1A1, RAB9B, LOX, GJA4, LY86, INHBC, NKAPL, CARD16, CARD18, RP1L1, WDR87, AKAP14, SULT1A3,
LILRB3, ANKK1, OC90, S100A5, DPYSL4, OVCH1, C2orf78, CHRNB4, PHF5A, MAS1, PRR29, CD63, NOC4L, RAB20, CEP19, TNIP3, SERF1B, EBNA1BP2, GFI1, CXCL1, ADAMTSL2, C3orf22, TDRD6, CD164L2, TDO2,
ANGPT4, TEX53, VN1R1, ASB11, FRG2C, KRT86, FMO2, OR6F1, SLC2A2, TMPRSS5, PAPOLB, DOK7, ZNF70, ANGPTL8, CFAP65, PNMA6F, SPEGNB, FAM240C, REELD1, DEFB109B, H3C13, SMIM45, ACP4, GSTT4, H2BW1,
TRPA1, MRPS30, SCN10A, IL31RA, ZBTB16, CLDN9, GABRB2, ACTL8, CPNE5, FPR2, FPR1, TBX22, ULBP3, NPNT, SCRT1, FAM107A, WDR93, WNT9B, LRRC73, EXOC3L1, SEMA3B, BDP1, SH3TC2, MYH15, RPL14,
SYCP2, CASS4, ANKRD65, CYSLTR1, HSPA1L, DGCR6, KLF5, KXD1, TCIRG1, SLC6A13, TREH, ALDH3B1, PIH1D2, DQX1, ZP1, DCAF12L1, RECK, PWWP2B, AKR1B10, MRLN, OXGR1, NLRC3, GP5, CST7, P2RY13,
LIME1, C1orf105, RSPH9, ADAM12, GBX1, CNR1, GHITM, PLA2G3, SLC17A7, BTG4, GOLGA8M, KCTD15, PLCD4, SVOP, MOB3C, SERPINI2, SPEF1, PPID, CDH17, TMEM31, SLC6A20, IGLL1, IDI2, GCNT3, CEACAM16,
NLRP3, FAM120B, TMIGD3, SKP1, ROM1, ZNF648, F13A1, AHSP, PIN4, SERPINC1, PATE2, PFN1, FGF16, AMDHD1, ICAM5, MS4A12, CNTN2, CIDEA, PRSS22, SOST, SULT2B1, WNK4, FBP1, ZMYND15, IRX1,
PRSS51, KMO, DNAJC28, BCAS1, ACSM1, ZC3H11B, IRX4, ARMCX3, TRMT1, SNRNP27, RCL1, TRIP10, SYNE4, MRPL43, COQ10A, CDO1, CBARP, NEDD9, FAM20A, LTB4R, TP53TG5, BUD23, DEMA1, RPL37A, GEMIN2,
LIPI, RIOK3, CD59, DUT, TIGAR, CCNYL1, SPC25, TMEM258, ENTREP3, LRTM1, EPN1, LXN, RILP, SVIP, COG4, MYL12B, PSMD14, MTX1

Decreased expression (118):
CR2, POLL, CXXC4, THAP8, SPTLC2, MT1F, STARD10, TULP2, NIPSNAP3B, CHN2, CSRP1, ASNSD1, ERVK3-1, NEFH, CACNB1, BCR, SLC10A7, ANG, MEA1, TIMELESS, COL16A1, APCDD1, SMIM10L2B, CACNA1D, CXXC1,
PCP4, ZNF174, NGEF, GPR137, DECR2, GOLGA6L10, GPR63, TUBGCP6, MRTFA, KCTD12, LDLRAD3, MTM1, TARS1, UBE2J1, WASHC1, C10orf88, CCDC175, UBE2D4, PTPRU, CRHR2, PPP1R9B, SEC14L5, PRRG2, CCDC120, PPOX,
MUC4, ZNF595, TWSG1, AMFR, GALNT3, SGIP1, SOD2, PPP2R5D, TBC1D4, RNF144A, THRA, IQSEC3, ATG2B, NALF1, PPP1R12B, FMNL2, ACTG1, MFSD2B, PLPPR1, VSTM2L, FANK1, CNTD1, CLDN23, PCDH12, KLK11,
IRGM, LECT2, LTF, RAB33A, CFAP77, TENT5C, ACSS1, BLOC1S3, DND1, CLDN19, RAB36, SPATA2L, H3C4, SH2D4B, S1PR1, MOGAT3, TRPC3, ZNF619, CACNA1F, GPRASP1, MMRN2, ZNF480, KCNMB1, RAMP1, SLC25A20,
ZFP36L2, ADAM21, TMEM121, STARD5, PTX3, VMAC, CD52, TSSK6, FGF20, LRRC14, MRPL40, TRIM16, GATAD1, C17orf67, KBTBD7, EEF2K, LTBP4, STK3
